Gene list: CPC020 VCAP 24H-BRD-A93393712-10.0
Species: Homo sapiens
Database: Enrichr library LINCS L1000 Chem Pert
Set type: genes differentially expressed after treatment with a drug or compound
Resource: https://clue.io/

Up-regulated or higher (52):
ACSBG1 ADAMTS7 ADH5 ADO AGPAT2 ALOX5AP ARID5B ASGR1 ASIC2 ATF7IP BABAM2 CACYBP CALM1 CAPN6 CASP6 CCDC144A CD84 CEBPD CELA2B CEP72 CEP85 CNTNAP2 COL4A3 CYLD DPM2
F11R FERMT2 FLNA FLT1 FN1 GLRX5 GPR161 HPRT1 ITGB5 KATNA1 LSM14A ME2 MFSD1 MNAT1 MOG NPRL3 NUP210 P2RY13 PAFAH1B1 PLS1 RASGRF1 RETREG2 SOS2 TRAPPC6A UBE2J1
UTP25 ZNF451

Down-regulated or lower (96):
NUP133, ANKRD12, TIMM17B, GUCY1A2, ALAD, LINC00652, AP1S1, LAGE3, HTR3A, FGFR2, LSR, PSME2, CDKN2D, ATP5MJ, MYL9, DCAKD, C6orf62, BTN3A1, KIFBP, DUSP3, AKT1, GRK3, PLEKHH3, CPS1, IL27RA,
ZC2HC1C, CHIC2, FRAT2, FXYD7, CCNC, ATN1, CD84, H2BC5, CDKL5, CIAO3, REEP5, ANGPTL4, PPARG, COL4A6, AMD1, BTBD3, CCDC81, TRAPPC13, WASF3, CES3, ADAM5, CARD8, ADGRE3, ARHGEF40, TGFBR2,
PRR5, GMIP, TEAD3, LOC100505650, GTPBP4, H2AC8, FCAR, SNHG20, GPM6A, GK, FGF18, HTR2C, CDC16, DEGS1, ADCY1, ISL1, CNGB3, EGFR, ITIH3, GABRR2, PIP4K2B, PTPRK, ANXA3, SMNDC1, ADSS2,
CD86, GPATCH3, KIF14, APPBP2, CD47, ANKRD36BP2, ATP2B1, COL5A1, BOP1, RECK, OXCT1, ANKRD27, GFI1B, IL1B, STAT5B, SPTAN1, CHML, GABRG2, KDSR, ARMC8, C2CD2
